# LJP005 BT20 3H-linsitinib-10

Organism: Homo sapiens
Source: Enrichr library LINCS L1000 Chem Pert
Set type: genes differentially expressed after treatment with a drug or compound
Resource: https://clue.io/

Up-regulated or higher (22):
L1CAM, MAFF, PROM1, ATF3, CYP1B1, GADD45A, BASP1, SLC38A1, TIPARP, DDX21, EGR1, DDIT3, SLC43A3, JUN, F3, CREB1, DSP, ADGRG2, IRS2, ZNF331, SLC26A2, MCL1

Down-regulated or lower (17):
- ACAA2 (acetyl-CoA acyltransferase 2)
- ATP5MJ (ATP synthase membrane subunit j)
- CXCL6 (C-X-C motif chemokine ligand 6)
- ERG (ETS transcription factor ERG)
- FABP5 (fatty acid binding protein 5)
- FAM13A (family with sequence similarity 13 member A)
- H2BC12 (H2B clustered histone 12)
- IGKV1-5 (immunoglobulin kappa variable 1-5)
- IL32 (interleukin 32)
- MAGEA3 (MAGE family member A3)
- MARCKSL1 (MARCKS like 1)
- PDGFC (platelet derived growth factor C)
- SCD (stearoyl-CoA desaturase)
- SGK1 (serum/glucocorticoid regulated kinase 1)
- SSX1 (SSX family member 1)
- TFPI (tissue factor pathway inhibitor)
- VCAM1 (vascular cell adhesion molecule 1)
